Perturbed factor: POU2AF1 (DataSet_03_435)
Organism: Homo sapiens
Source: KnockTF
Method: differential expression after knockdown or knockout of a transcription factor or cofactor; direction is not given

Most changed genes, in the source's order (500):
IFIT3, IFIT1, FNDC5, TNR, CLMB, TMPRSS15, HERC6, MAP1B, MPEG1, CD96, ST3GAL1, PSD3, IFI44L, P2RY12, XAF1, MOCOS, CD1A, FCRL5, DNAJA4, SAMD9L, IL4I1, APOL3, HTR3A, FCGBP, IFIT2,
COL18A1, CYP1A1, LGALS3BP, DUSP6, CPLX3, MS4A14, TRIM55, SERPINA1, HSPA7, TNF, ACSS1, LRRK2, MYO1F, COL2A1, OGN, MUC16, CDHR3, PTPN6, GPR183, MYL4, PRUNE2, UBA7, CARD6, FCER2, UCHL1,
IFI44, HAMP, PHKG1, ABCA12, LYPD1, IMPG2, EGR1, KLF2, SPTBN5, OASL, TMCC3, PLEKHO1, CSPG4, SYT12, TMEM200A, FBP1, ZMYND15, APOBEC3H, EPHB2, PARP14, LMAN1L, ARHGAP21, GBP1, CIROZ, MOXD1,
CLCN4, CCL3, SNX20, GPR82, MX2, SHISA4, HRK, MS4A7, ABCA9, SRPK3, TDH, SPNS2, CCL4, RAB43, THSD1, IFI6, GPR55, DNASE1L3, C5AR1, SLC22A14, COL19A1, FCRL4, SLC12A7, DENND2C, P2RY10,
TLR7, TYROBP, RIN3, SLA2, OAF, MGST1, SSTR3, PTGIR, LCP2, PALM, TOP1P1, CRYBB1, AK5, SBSN, SEZ6, RAB38, RASGRF2, CAPN3, LGALS9, CASP10, IRS2, SP140, APOD, ITIH1, CSPG5,
ARHGEF25, CAMK2B, TLR4, CLEC18B, LAIR1, LTB, PAOX, CABYR, CLNK, FBLN7, CLCF1, SNX9, CUBN, CIDEB, CD248, CHL1, DCT, MARVELD1, RXFP4, SCN1A, AFAP1, FAM170B, HOXC13, TAC3, SDSL,
NEFM, IFI35, APOBEC3F, HHLA2, TRIM72, PIGR, CLDN11, CHGB, SDC3, CRYM, PLEKHA2, HLA-DRB6, TCP10L, MYO7B, DOK7, FUT7, GPRIN3, DMRTC1B, ADCY6, ZBTB47, SULT1C2, CMTM2, OR10H1, ZNF470, FAM131C,
ATP6V1G3, GRAMD1C, C2CD2, HCP5, TNFRSF8, CD68, LRRN3, FCGR2C, CALML6, PDE4B, ZEB2, HVCN1, PDZD7, LINGO3, LTBP2, DYSF, PHGDH, PPFIA4, GNPDA1, CCL3L3, BIN1, MORN2, CTSO, CHGA, TRPV3,
GSTO2, NEB, FCRL1, TTC24, ABCA10, TMEM52, GNAL, CD5, KIF13A, CKMT1B, MAF, TBC1D8, RNF130, ADAMTSL2, IFIT5, RBM20, PCCA, CCL22, RRAD, SMCR5, CRYBA4, CDC42EP1, DDX60, MACROD2, ZNF568,
SMO, TMEM119, PATL2, ANXA4, KCNJ12, ITGAM, GPR179, VPREB1, TREML2, SIDT1, CEACAM1, PECR, TACC1, KIAA1614, DMKN, DPEP3, SCN11A, SLAMF1, AAK1, TREM1, FCRL2, AK1, CHST11, CCR7, STRC,
TMEM130, CYSLTR1, SYT17, PADI2, DLG5, GAPT, PRICKLE1, CAMK4, FOXD1, TCN2, GAB1, IGF2BP1, MEGF6, CCR10, PHEX, CR1, TCEAL4, PTGR1, PDLIM3, CASS4, UACA, PLA2G2C, IHH, CD200R1, HTRA4,
ENG, NPFFR1, CD9, ADAM20, AANAT, SNORA37, SCG2, GLYATL2, JAM2, MOV10, LGALS1, FCGR2A, PCDHB13, GTSF1L, EGR3, PYY2, ADCY4, LTA, RUNX2, SERINC2, CD3G, SNORD12B, MVP, TNFRSF13B, ADAM28,
TXNIP, DMD, IDUA, LYPD3, GBP3, SLITRK5, PABPN1L, ATF3, COBLL1, MMRN1, TAS2R13, LGALS8, SERF1A, OVCH2, FOXD4, TRPM4, PKD1L1, CDH13, NTN1, RBM43, NMI, CD72, ZNF781, MICAL2, ZDHHC8,
GFI1B, IGDCC4, CD244, HPSE, GOLGA7B, RASL10A, ZNF780B, PRKCB, ANGPT4, SNORD36C, CNR1, CCL4L2, RSAD2, CHAC1, GPD1, RIMS4, ADAP2, INMT, CXCL16, SEMA7A, LPAL2, SPOCK2, INSL3, SERPINF1, AICDA,
SPATC1, HSP90AB2P, CELF6, SNORD69, UPK3B, CBLN3, PRRG4, PI16, MN1, TIE1, SCARNA6, ITGA9, CADPS, C3orf70, INTU, SNORA13, PTPRD, OR2AT4, ZBTB16, HPD, ENOX1, DUOXA1, WDR93, ARHGAP6, PLEKHA7,
FHL1, ITGA5, HK3, KLHDC1, GJC2, GPR18, IRF7, COLQ, SNORD89, TRPV1, APC2, HLA-DQA2, MUSTN1, RAB13, VPS37B, KDM5B, DDI2, LILRB3, CYBB, CLEC7A, FGD4, SLC6A20, CD53, PIK3R5, S1PR1,
SLC16A4, EGR2, RAB12, CNTN2, GIMAP2, TBC1D16, LRRC66, CHST5, WFDC3, CNTNAP2, ADAMTS7, TPTE2, KCNJ6, IFT56, DOCK10, IL17C, RASSF4, CCL5, FANCB, SLC7A8, LAG3, CLEC17A, TNFSF4, CCDC144A, ZFP36L1,
AKNAD1, USP18, TNFRSF14, CIMIP2B, TSNAXIP1, SLC14A2, HHIPL1, GBGT1, HAP1, LMO2, SIRPB1, STX1B, FAM43A, NCF1B, DIP2C, SGCA, CYP21A2, TGFB1I1, HLA-B, DRC12, LYST, HHEX, TP53INP1, LAPTM5, IGSF6,
POU2AF1, TMEM63A, CCDC146, MXRA7, AZGP1P1, HOXC8, PTTG2, CNTD1, PHOSPHO1, PTGER3, A2ML1, LPAR3, STEAP4, XIST, TJP1, HPN, PKNOX2, ALPL, DCDC2B, MIR186, FLG2, C1orf226, SOX13, KCTD3, ATP6V1C2,
DHRS9, SNORD19, SCARNA7, POU5F2, CD109, SNORA15, HBZ, IL34, GRIN3B, KLF1, RLN3, APOC1P1, KCNA7, TMC4, MLC1, P2RY4, FMR1-AS1, ACSBG2, TFPI, FKBP9, REEP1, MAEL, RBM11, FBXO27, RASSF6
